Organism: Rattus norvegicus
Source: Enrichr library DrugMatrix
Set type: genes differentially expressed in rat or human cells and tissues after a compound
Resource: https://ntp.niehs.nih.gov/drugmatrix/

Up-regulated or higher (315):
Acadvl, Acsm2, Acy1, Add3, Aif1, Ak3, Akap4, Akr1b1, Akr7a3, Amacr, Amfr, Ankrd13c, Apoa1, Araf, Arf5, Arhgap18, Arpc1a, Aspa, Atp1b1, Atp5f1a, Atp5f1d, Atp5mc1, Atp5pb, Atp5po, Atp6v0b,
Atp6v0e2, Atp6v1f, Baz1b, Bbs2, Bcas2, Bdh2, Bola1, Bola3, Brk1, Bsg, Bzw1, C1galt1c1, C1h11orf98, C5h1orf174, C5h1orf210, Calml4, Ccs, Cct2, Cdk1, Cela1, Chchd3, Chd1l, Chmp5, Chordc1, Churc1,
Ciao2a, Cisd1, Clcnka, Cltrn, Cmbl, Col4a5, Commd6, Comt, Cops9, Cox7a2l, Cox7b, Creld2, Cryab, Crym, Cstb, Cth, Ctsd, Ctsh, Cyb5a, Dao, Decr1, Defb1, Dgcr6, Dnaja2, Dnajc15,
Dnajc8, Dus1l, Dusp11, Echs1, Eci3, Edf1, Eef1e1, Ehhadh, Eif3h, Emcn, Ephx1, Esd, Farsb, Fgf9, Fmc1, Fmo3, Folr1, Fxyd2, G0s2, Gabarap, Gadd45gip1, Gamt, Gchfr, Gclm, Gemin6,
Gldc, Glrx3, Glyatl2, Gnmt, Gnpnat1, Gprc5c, Gpx8, Grhpr, Grpel1, Gsta2, Gsta3, Gstp1, Gstt1, Hacl1, Hadhb, Hand1, Hao2, Hcfc1r1, Hddc3, Herpud1, Hibadh, Higd2a, Hnmt, Hoga1, Hsd17b10,
Hspa5, Hspa8, Hspe1, Iah1, Ibsp, Id3, Idh3g, Idi1, Isyna1, Kcna2, Kdelr2, Kgd4, Khk, Kmo, Kmt2b, Lage3, Lamtor2, LOC100910973, LOC103690178, LOC685548, LOC690109, Ltap1, Luc7l2, Lyz2, Manf,
Map2k5, Mcrip2, Mdh2, Mif, Mpc1, Mpnd, Mrpl14, Mrpl32, Mrpl41, Mrps14, Mrps23, Mrps33, Mrps35, Msrb1, Mtx2, Napa, Nat8f3, Naxd, Ncbp1, Ndfip1, Ndufa10l1, Ndufa3, Ndufa5, Ndufb11, Ndufb7,
Ndufb8, Ndufs2, Ndufv2, Nfe2l2, Nit2, Nlgn2, Nme2, Nop10, Nptxr, Nubp1, Nudt4, Nupr1, P4hb, Pabir1, Pacc1, Park7, Pdcd6, Pdcd6ip, Pef1, Pfdn1, Pfdn5, Pnrc2, Pold4, Polr2f, Polr2g,
Pop5, Ppp1ca, Ppp1r1a, Ppp1r1b, Ppp1r36, Ppp2cb, Prdx1, Prdx4, Prss8, Psma6, Psmb10, Psmb3, Psmb7, Psmd11, Psmd6, Ran, Rap1gap, Rbbp7, Rbis, Rbm3, Rbp1, Rdh16, RGD1563521, Rhoc, Rida,
Rims2, Rnaset2, Rnf181, Rpl10, Rpl12, Rpl13a, Rpl32, Rpl35a, Rpl39, Rpl6, Rps10, Rps17, Rps19, Rps20, Rps3a, Rps5, Rps6, Rps7-ps20, Rps8, Rpsa, S100a4, Sar1b, Scn1b, Scoc, Scp2,
Sdf2l1, Sdhd, Selenof, Sert1, Skic8, Slc13a2, Slc22a2, Slc6a18, Slc9a3, Slco1a1, Smad5, Smim26, Snn, Snw1, Snx2, Son, Spcs3, Spp1, Spp2, Stard10, Stmp1, Stt3b, Sub1, Suclg1, Sult1c2a,
Tarbp2, Tbca, Tceal8, Tff3, Tgoln2, Thap4, Timm10, Timm21, Timm8a1, Tmbim6, Tmed2, Tmed7, Tmem147, Tmem205, Tmem223, Tmem256, Tmt1a, Tprkb, Tpt1, Trappc5, Trappc6a, Trir, Tsc22d3, Tuba1b, Txn1,
Txndc15, UGT1A6, Umod, Uqcc2, Uqcrh, Usp2, Usp40, Vps25, Vps29, Washc3, Wfdc2, Yipf1, Yrdc, Zfp354a, Zfp746

Down-regulated or lower (285):
Aadat, Abhd14b, Abhd17c, Acaa1b, Acaa2, Acadl, Acox1, Acp5, Acsl4, Adh1c, Adora3, Adss2, Agxt2, Ahcy, Akap17a, Akr1a1, Alas2, Anp32a, Anp32e, Ap2m1, Apcs, Apoe, Apoo, Arl8b, Atp5f1c,
Atp5mc2, Atp5mc3, Atp6ap2, Atp6v1a, Atrnl1, Bag6, Bckdhb, Bex3, Bri3, Btbd2, Btf3, C13h1orf115, C17h6orf62-ps1, C18h18orf32, C1qbp, Ca3, Calb1, Calm3, Casr, Ccdc47, Ccni, Cd74, Cdc42, Cdh1, Cdipt,
Cfl1, Chst10, Ciapin1, Cisd3, Clp1, Cndp1, Coa5, Col4a1, Copb2, Cops4, Copz1, Cotl1, Crat, Crtap, Ctdsp1, Ctsl, Cul3, Cwc27, Cxxc5, Cycs, Cyp2e1, Dab2ip, Ddc, Dgkg, Diaph1,
Dpp4, Dpp7, Dusp3, Dusp7, Eef1b2, Eef2, Eif4g2, Eif5b-ps1, Eln, Emc10, Emc3, Epcam, Ephx2, Ermp1, Erp29, Ethe1, Etnk1, Ezr, Faap24, Fahd2a, Fbp1, Fbxo7, Fbxw5, Fem1b, Fhl1,
Fmo1, Fth1, G6pc1, Gars1, Gatm, Gclc, Ggh, Glb1, Glmp, Glul, Gpat4, Gstt3, Guk1, H1f0, Hbs1l, Hexa, Hmga2, Hmgn1, Hp1bp3, Hrg, Htra1, Igfbp3, Igfbp5, Igsf11, Inhbe,
Inmt, Ipmk, Ivns1abp, Jup, Kiaa1191, Klc2, Klk1b3, Lamp1, Laptm4b, Ldha, Ldhb, Lmcd1, LOC302085, Lrp2, Ltbp4, Lypla2, Macrod1, Manba, Mbd3, Mesd, Mfn2, Mgst1, Minpp1, Mmp2, Mrfap1,
Mrpl15, Mrpl18, Mrpl28, Mrps12, Mrps16, Mrps5, Mtarc2, Myadm, Ndrg1, Ndufaf8, Ndufb10, Nedd4, Nek7, Nipsnap1, Nit1, Nnt, Nr1h4, Nrep, Nsmaf, Nudt14, Odc1, Osgin1, Oxa1l, Papss1, Pccb,
Pgam1, Pgap6, Phb2, Pip4k2a, Pkig, Plau, Plcg1, Plekhb2, Plpp2, Pnpla2, Popdc2, Prodh2, Prph, Psat1, Psph, Ptcd3, PTHR1, Ptpro, Pts, Pttg1ip, Pyroxd2, Rab11fip5, Rab17, Rab29, Rack1,
Rbm8a, Rbpms2, Ren, Rere, RGD1561181, Rhcg, Rheb, Rmnd5a, Rnf10, Rnpep, Rpl10a, Rpl23, Rpl29, Rps15, Rraga, RT1-Da, Rtl8a, Sdhb, Serping1, Sf3b2, Sft2d2, Sgta, Skap2, Slc19a1, Slc22a12,
Slc25a3, Slc29a3, Slc37a4, Slc3a1, Slc4a4, Slc6a8, Slc7a12, Slc7a7, Smco4, Smpd1, Snx5, Sparc, Sptbn1, Srrm2, Srsf5, Stat3, Stmn1, Sumo3, Swi5, Sypl1, Syvn1, Tcea3, Tceal9, Tcp1, Tgm2,
Thada, Tmed9, Tmem167b, Tmem183a, Tmem218, Tmem51, Tollip, Tomm22, Tpcn1, Triobp, Tsc22d1, Tsen34, Tspan3, Tst, Tubb4b, Txnip, Uap1l1, Ube2b, Ube2z, Uhrf2, Uso1, Usp5, Vdac2, Vkorc1, Vps51,
Wbp2, Wdr1, Wdr13, Xpo7, Xylb, Ybx3, Zeb1, Zfp36l1, Zfp36l2, Zfp469

Set: NN-Dimethylformamide-140 mg/kg in Saline-Rat-Kidney-1d
